# YRDC

Organism: Homo sapiens
Source: Harmonizome dataset LINCS L1000 CMAP CRISPR Knockout Consensus Signatures
Set type: gene perturbation
Association: gene-gene associations by differential expression of gene A following perturbation of gene B
Measurement: gene expression by L1000 assay

yrdC N(6)-threonylcarbamoyltransferase domain containing.  (NCBI Entrez Gene Database, 79693)

Increased expression (250):
ASNS, TRIB3, LCN2, KRT15, PHGDH, IGFBP2, PYCR1, TNNT1, NIBAN1, LYZ, STC2, NRGN, CRABP2, GPX1, EIF4EBP1, CBS, CHAC1, PCP4, KRT18, JCHAIN, RPS4Y1, DDIT4, NT5E, PCK2, TIMM22,
ARG2, SSR4, SYNGR3, PSAT1, CFB, TMEM158, SLC7A1, MXRA7, POLR2I, TUBB6, CHI3L1, MARS1, PDZK1IP1, NUPR1, OXTR, MT1X, CST3, STEAP1, MT1E, H1-0, YARS1, RGS10, RNF130, MT1F, SEZ6L2,
GARS1, BBLN, CRYM, MRPS28, SARS1, MT1G, SH3YL1, NPY, SHMT2, XBP1, MT1HL1, SLC1A5, BIK, PRKAR2B, WFDC2, DDIT3, ARHGEF2, HYOU1, SNCA, RUNX1, SH2B3, LYL1, BEX3, SUB1, MMP7,
SLC5A6, MSLN, ATP6V0E2, SORBS3, TM9SF3, BTF3P11, ADIPOQ, DUSP6, AP2S1, CEMIP, HMGA1, H1-10, SKIC8, RTN2, ZDHHC4, C3, ALDH2, CX3CL1, MTHFD2, ESR1, IFITM2, SRPX, CLEC11A, GDF15, EHD2,
PPP1R15A, CSTA, LY6E, RPS6KA2, TSC22D3, XPOT, LTBP2, CGRRF1, RPL36, CAPG, CCNB2, TGFB1, EEF1A2, R3HDM4, SHOX2, GALNT1, NXN, PSPH, NARS1, RPS5, PDE2A, RBM38, ACOX2, SDC1, TMED3,
STK39, SLC1A4, CAPN1, MLF2, SIRT3, CYBA, AARS1, IFRD1, LGALS3, LARP6, IL7R, FAM216A, PENK, FAM86B1, PPP1R3C, GRINA, SMURF2, PIEZO1, EXOSC4, CCDC59, ELF3, CD74, HSPA13, SCAND1, ASS1,
PYROXD1, PROM1, LRIG1, LONP1, ROCK2, FPGS, FCER1A, NT5DC2, POLR2L, MUC16, TMEM231, NMU, RNF167, P4HTM, BCL2L1, NOTCH1, UNC119B, TYROBP, TST, GSTP1, CCL20, POMZP3, INHBE, ATF4, SNHG32,
MGAT2, IL1R2, KANK1, PRSS8, PCCB, RAB13, AGPAT5, S100A11, GOT1, FCHSD2, GSAP, CARS1, IPO13, GRWD1, TPD52L2, BANF1, WBP2, PKM, ELP5, TMEM267, ABHD10, TP53, BCAT2, SPPL2B, CAMK2N1,
GYPC, MMP9, PLIN1, TMED2, TARS1, COL6A2, OBSL1, KRAS, TGFB1I1, SMAGP, VGLL4, TMSB15A, LACTB2, PYCARD, BATF3, CORO1A, FLNA, TNS1, GRB10, BTBD2, TWF1, PFKM, A2M, C1orf54, SELENOW,
DDX18, FXYD5, BET1, AGT, SLC7A11, CNIH1, SMARCD3, HAX1, CEBPG, TBC1D16, PLXND1, VEGFA, MT1M, RNF41, ETS1, HAUS4, KLK5, RSL1D1, GLUD1, BLVRB, SOCS2, RUSF1, PKIG, DDX42, FOLR1

Decreased expression (249):
MAP7, GAPDH, TENT5A, MAGEA3, AKR1C3, NFATC3, DAPK1, PLIN2, ACKR3, RDX, CPA3, HSPB8, TPD52, BMP2, S100A2, NEBL, HPGD, EGLN3, IDE, GBP1, NPR3, TOX3, AKR1C2, TFRC, ARG1,
NUDT9, BAG2, CEACAM6, KLF6, RPS6KA5, MARCKS, GBP2, COL4A5, HOPX, GLIPR1, ADAM10, NCF2, GATM, AKR1B10, SDC2, CASP7, SPP1, SCGB2A2, CALD1, THBD, CLC, STON1, GPM6B, ETS2, TYRP1,
SERPINB5, BAMBI, KRT17, NEAT1, PNN, TREM1, RSRP1, YTHDF1, FUBP1, WSB1, ACTA2, TSPAN8, SLC39A8, SEMA6A, MAGEA11, GM2A, RCAN2, IMPA2, AKR1C1, KLF4, CDH11, ID4, HSPA2, S100A7, CLEC2B,
HNRNPDL, AIM2, SCD5, LGR4, TAP1, ZNF586, HAL, DEFA4, FNDC3B, ATF3, STX3, IVNS1ABP, DKFZP586I1420, UTRN, MAF, MMP12, ENOPH1, MAFB, HSP90AA1, DNMT3A, ITGA6, HMBOX1, SFRP4, HMOX1, PAPSS1,
PTGIS, COL4A6, NBN, SFN, ERAP2, OPN3, SCGB1D2, TADA2A, ENPP4, GUCY1A1, CBX1, CADM1, LORICRIN, CAPRIN1, B4GALT6, THEMIS2, ADCY2, PBX3, PLPP1, RHOBTB3, NPC1, SLC26A2, AQP9, CTSV, NFKBIA,
S100P, FCGR3B, SERINC5, MPO, PRDX2, F2RL1, CYP26B1, ZBTB20, IGF1R, CRELD2, SERPINB4, CNTNAP2, SRSF1, MIR22HG, MITF, KLF5, PPA1, FOXN3, ANXA3, NDNF, ZDHHC6, PDK3, RRAGD, SRSF10, SLC27A2,
EIF5, SCAMP1, ALDH3A2, RRAGC, KIF3A, AFF1, BTG2, PLCE1, PIR, JAG1, GPR37, PLCB4, SELENOP, PHIP, MYH11, APOL1, HACD3, BIRC3, TGFB2, NPIPB3, FLRT3, CTSA, NLGN4X, RCHY1, PLN,
HSPA6, DSC1, S100A12, PAICS, TRAM1, CTTN, MXI1, PALLD, BTBD3, MLLT10, ANK2, TWIST1, GCH1, SNX7, SPRR1B, GATA6, ANKS1A, IL6, VDAC1, TDO2, NLRP2, XIC, LPXN, PNISR, ENO1,
BPHL, CSF2RB, TUBB2B, CXCL8, BACE2, AZIN1, ZNF589, SRSF4, GNA13, LMBRD1, CAV2, TNS3, ID3, ABHD17B, RAB11FIP1, FABP5, KRT1, LMCD1, HTATIP2, MCOLN1, BPI, MAGEA12, THBS1, COL4A3, MID1,
PLPP3, CGA, SSX1, TUBB2A, ANXA6, PSMD11, CDKN1A, GAREM1, ESRP1, SERPINB3, SERPINI1, ZWILCH, RBBP4, CARS2, GJA1, GGH, KRT6A, ABCA8, CMAHP, KCNJ15, CDC42, UPK1B, MCM2, GALNT7

Link: https://ncbi.nlm.nih.gov/gene/79693
